benzathine benzylpenicillin-2939
Homo sapiens, Enrichr library Old CMAP

Set type: genes differentially expressed after treatment with a drug or compound
Resource: http://www.broadinstitute.org/cmap/

Up-regulated or higher (100):
A2M, A4GALT, ADAM19, ALOXE3, ANK3, ANKH, ANKRD12, AP3S2, APPBP2, ARG2, BCAR3, BTRC, CAPN6, CASP10, CD1E, CDC42BPA, CDH10, CDH11, CMKLR2, COL14A1, CREM, DCTN1, DEFA4, DNAAF11, ELAC2,
EPN2, FAXDC2, FUT7, GCNT2, GDPD3, GLI3, GLYAT, GPC3, HCG2P7, HMOX2, HSD17B8, IFIT5, IL22, ING2, ITPK1, KDM4D, KHDRBS3, LAMC2, LAMP3, LILRB3, LOC282997, LOC390998, LRRC20, LRRC37BP1, LRRC41,
LTBP3, MAP3K1, MID2, MUL1, MYL4, MYOF, NF2, NFKBIB, NLRP1, NPFFR1, NXPE3, OGFR, PAPSS2, PDE4D, PIK3IP1, PKNOX2, PML, PNPLA4, PPP1R14D, PRB1, PTCRA, RARA, RERE, RGS5, RPL23AP32,
RPS2, RRBP1, SDS, SLC13A3, SPOCK2, SRD5A2, STARD13, SVIL, SYT5, TAC3, TAF13, TBC1D9, TCP1, TFR2, TMEM63A, TSC2, TTLL5, TYMP, UTY, VIPR2, XYLB, YLPM1, ZNF747, ZNF771, ZZEF1

Down-regulated or lower (100):
ENO3, APOBEC3C, ZNF573, GAMT, LRRK1, CRY2, LIG4, SEMA3G, RHBDF2, CBX7, ZNF428, WNT10B, ISG15, RPGRIP1L, FANCF, VPS33A, DYSF, ARL15, C5, GID4, ZBTB22, TLCD3A, PDLIM1, KCNMB1, LRP3,
TPCN1, ACP3, ENTPD6, TRPM2, ASPN, FPGS, GNB1L, FHL3, ID3, NTSR1, RFNG, DEAF1, C1orf56, ALS2CL, NBEAL2, INPP5E, SLITRK5, LAX1, LIN7B, BPI, PROCR, THAP10, MFSD11, MRPL28, SHARPIN,
IGF2BP2, FOXO4, NOL6, GDAP1, KANSL1L, ITGA10, FKBP5, AGPAT3, RFXAP, PRR14L, RNF121, FZD6, PPM1H, ZNF695, TSC22D4, EEF2KMT, MATK, PCOLCE2, PIEZO1, ECM2, QSER1, CTSD, RAD54L2, PCDHGB5, STX1A,
H1-6, ZC3H3, FBXW4P1, THBS3, ODF2, EGR2, RABGGTA, NT5M, HYAL3, RNF122, RNF2, GBF1, ECSIT, PPM1E, SLC7A7, BATF, IFIT2, ARHGEF1, TEC, H2AC11, MINDY3, SNX15, STRN, LYPLA2P1, SEMA4D
